Organism: Mus musculus
Source: Enrichr library HDSigDB Mouse 2021
Set type: gene signatures collected for Huntington's disease research
Resource: https://www.hdinhd.org/

Genes (981):
A4galt, Abca3, Abca7, Abhd11, Abhd8, Ablim1, Ablim2, Acacb, Aco2, Acox1, Acp6, Acrbp, Acsf2, Actrt3, Acy1, Adamts4, Adamts6, Adamtsl5, Adap1, Adarb1, Adck1, Adcy4, Adgra2, Adgrl1, Adi1,
Adk, Adm2, Afg3l2, Ahdc1, Ahsa1, Ak3, Akap7, Akt1s1, Aldoc, Alg1, Alg14, Alg8, Als2cl, Alyreffm7, Amot, Amz2, Ang6, Angptl6, Ankhd1, Ankrd55, Ano8, Anxa1, Ap1b1, Ap3m2, Ap5s1,
Apex2, Aplp1, Apobr, Arap3, Arhgap32, Arhgef10, Arhgef10l, Arl4a, Armc5, Armc6, Armcx2, Arpin, Asap3, Asns, Asprv1, Atf5, Atf7ip2, Atl1, Atl3, Atp1b2, Atp23, Atp2a2, Atp2a3, Atp2b4, Atp6v0e2,
Atp6v1e2, Atp6v1f, Aven, Axin2, B4galt3, B4galt4, Bag3, Baiap2l1, Banf1, Bckdha, Bcl6, Bcl9, Bcorl1, Bet1l, Bex3, Bivm, Blnk, Bmerb1, Bmp2k, Bmp4, Bnipl, Bpnt2, Bspry, Btk, C1qc,
C1rl, Cacfd1, Cacna1f, Calr, Caly, Camk2n1, Camta1, Capn1, Capn11, Capn12, Card10, Card9, Cavin1, Cbx2, Cbx7, Ccdc106, Ccdc34, Ccdc43, Ccdc66, Ccdc81, Ccl2, Ccnb1ip1, Ccr9, Cd5, Cd84,
Cd96, Cdc42ep4, Cdc50b, Cdca7l, Cdcp1, Cdk6, Cdk9, Cdkn1c, Cds1, Cep152, Cep68, Cep70, Cep85, Cep95, Cercam, Cetn2, Cfp, Cgn, Chchd3, Chd9, Chmp2a, Chst14, Ckb, Cldn12, Cldn7,
Clec12a, Clec5a, Clec7a, Clic5, Clip3, Clybl, Cmtm4, Cnfn, Cnih1, Cnn3, Cnpy3, Cnpy4, Cntnap1, Coa4, Col18a1, Col1a1, Col6a1, Col6a2, Col6a3, Col9a2, Commd1, Coprs, Coq2, Coq3, Coq7,
Coro2a, Coro6, Cox19, Cox8a, Cpap, Cplane2, Cplx1, Cpt1c, Cr2, Crip2, Crocc, Crtap, Csf3r, Csnk1e, Ctif, Ctnnal1, Ctrc, Cubn, Cul5, Cxadr, Cxcl12, Cxcr1, Cxcr2, Cxcr4, Cxcr6,
Cxxc4, Cyb5d1, Cyfip2, Cyp2r1, Dapk2, Dbn1, Dbndd1, Dchs1, Ddit4, Ddt, Dennd2c, Dera, Dhdh, Dhrs13, Dhrs4, Dhrsx, Dlk2, Dll1, Dll3, Dnaja4, Dnajb12, Dnajb2, Dnajc11, Dnajc12, Dnajc3,
Dnhd1, Dnm1, Dnm1l, Dnm3, Dnpep, Dock1, Dock3, Dock7, Dock9, Dok4, Dph2, Dpp3, Dpp9, Drosha, Dsn1, Dus3l, Dusp14, Dusp16, Dyrk3, Ebna1bp2, Ecd, Ecrg4, Eef1a2, Efemp2, Efhd1,
Efna1, Efna4, Eif2b3, Eif3c, Eif4g3, Elapor1, Elovl1, Elovl4, Emc9, Eml2, Enc1, Eno2, Enpp4, Epb41l5, Epha1, Ephb6, Erbb3, Ermap, Errfi1, Exosc3, Extl2, Ezr, F12, F2rl1, F5,
Fads3, Fam107b, Fam131b, Fam171a1, Fam174a, Fam181b, Fam184a, Fam216a, Fam241b, Fam91a1, Fancd2, Fance, Fastkd1, Fbln5, Fbxl14, Fbxl15, Fbxl16, Fbxo2, Fbxo32, Fbxo34, Fbxo44, Fbxo6, Fermt2, Fermt3, Fez1,
Fez2, Fgf11, Fgf9, Fgfrl1, Fhl1, Filip1l, Flnb, Flt4, Flywch1, Fmnl2, Fndc11, Folr2, Foxa3, Foxc1, Foxd1, Foxd2, Foxo1, Foxo3, Foxo4, Foxp4, Frmd4a, Frmd6, Fsd1, Fuca2, Fuom,
Fxyd1, Fxyd2, Fxyd7, Fyco1, Fzd3, G6pc3, Galr2, Gamt, Garre1, Gart, Gata3, Gbe1, Gcat, Gchfr, Gcsam, Gdpd3, Gfi1, Gfm1, Gimap8, Gipc1, Gjc2, Gls2, Gmip, Gmppb, Gna11,
Gng8, Gnl1, Golga7b, Gosr2, Gpatch2, Gpatch4, Gpc2, Gphn, Gpr171, Gpr84, Gprasp2, Gprasp3, Gprin3, Gpx3, Grin3b, Grk5, Gse1, Gspt2, Gstm2, Gtf2f2, Gtf2ird1, Gtf2ird2, Gtf3c6, Guf1, Gzma,
H2aj, H2az1, H2bc12, H2bc14, H2bc15, H2bc21, H2bc6, H3c13, Habp4, Hamp2, Hcfc1r1, Hdgf, Hectd2, Hecw2, Hes6, Hint3, Hlcs, Hook1, Hook2, Hoxb7, Hsd17b6, Hsf4, Hsp90b1, Hspa2, Hsph1,
Htra1, Hyou1, Ica1, Icam1, Icam2, Id2, Idh2, Ift140, Il16, Il18r1, Ildr1, Ing3, Inpp4b, Ipo13, Ipo4, Iqcg, Iqck, Irak1, Irf6, Irs1, Isyna1, Itfg2, Itga3, Itga4, Itgb1bp2,
Itgb7, Itk, Itm2c, Itpa, Izumo4, Jag2, Jakmip3, Jarid2, Jsrp1, Kank3, Kat6a, Kat8, Katnal1, Kcnd1, Kcnh3, Kcnj5, Kcnk6, Kcnma1, Kctd21, Kdelr2, Kiss1r, Klf12, Klf9, Klhdc9, Klrg1,
Knop1, Krt18, Krt2, L1cam, L2hgdh, Lair1, Lama5, Lancl2, Laptm4b, Larp7-ps, Layn, Letm1, Lgals9, Llgl1, Lmbr1l, Loxl3, Lpin1, Lrfn4, Lrg1, Lrrc1, Lrrc20, Lrrc23, Lrrc56, Ltbp4, Ly9,
Lypd3, Lyrm2, Lyst, Lzts1, Lzts3, Macrod1, Maged2, Mamld1, Man2b2, Maoa, Map3k6, Map4k2, Mapre3, Marcksl1, Marco, Mast1, Mboat7, Mccc2, Mcemp1, Mcm5, Mecp2, Med8, Mesp1, Metrn, Mettl1,
Mex3b, Mfge8, Mgll, Mgp, Micos13, Miip, Mllt11, Mmp11, Mmrn1, Morc4, Mpdu1, Mphosph6, Mpp2, Mpzl1, Mrgbp, Mrpl15, Mrpl24, Mrpl27, Mrpl54, Mrpl55, Mrps35, Mrps6, Mrps7, Mst1, Mt3,
Mterf4, Mtmr11, Mtmr12, Mturn, Mvb12b, Mxra7, Myadm, Myh10, Myl6b, Myo1a, Myo1c, Myo1e, Myo5a, Myo7a, Myom1, N4bp2l2, Naaa, Nabp1, Nae1, Naga, Nans, Nckap1, Nde1, Ndfip2, Ndrg2,
Ndufa10, Ndufa9, Ndufs1, Nectin3, Nedd4l, Neil1, Nfe2, Nfkbib, Nipal3, Nipsnap1, Nkd2, Nkiras1, Nlgn2, Nln, Nlrp12, Nmb, Nme4, Nmnat3, Nmrk1, Nog, Nol6, Noxa1, Npas1, Nr1h3, Nr2f6,
Nr3c1, Nras, Nrbp2, Nrgn, Nrip3, Nrm, Nrp1, Nrp2, Nrtn, Nsdhl, Nt5dc2, Nt5m, Ntn5, Ntng2, Nup62cl, Nupr1, Ocel1, Odad3, Os9, Otub2, Otud5, Ovgp1, P3h3, P3h4, P4ha2,
Pacsin1, Pak1ip1, Pam, Pard6a, Parvb, Parvg, Patj, Pbp2, Pcbd1, Pccb, Pcgf2, Pcnx2, Pcolce, Pcsk1n, Pcsk5, Pde12, Pde5a, Pdia6, Pdzd4, Pdzd7, Peli2, Pelo, Pepd, Pex10, Pfkm,
Pfkp, Pfn2, Pgap3, Pgls, Pgm2l1, Phf13, Phf20, Phldb1, Phlpp2, Phpt1, Pias3, Pigw, Pigx, Pkn3, Plaat3, Plac8, Plcl2, Plekha4, Plekha5, Plekhb1, Plekhf1, Plekhg2, Plekhh2, Pllp, Plod3,
Plpp1, Plxdc1, Plxnb1, Pmepa1, Pmp22, Pnma2, Podxl2, Poglut3, Pold3, Polr1c, Polr3gl, Pomc, Pomgnt2, Pou2f1, Pou4f1, Ppfia3, Ppil3, Ppp1r13b, Ppp1r13l, Ppp1r16b, Ppp2r2b, Ppp4r4, Prkaa1, Prkch, Prkcq,
Prr11, Prr7, Prrt1, Prrt2, Prrt3, Prune1, Prxl2a, Prxl2c, Psrc1, Ptch1, Pth2, Ptk2, Ptp4a3, Ptrh1, Ptrhd1, Purb, Pus3, Pwwp3a, Qtgal, Rab11fip5, Rab33a, Rab37, Rab3ip, Rab5c, Rab6b,
Rad51ap1, Radx, Rai2, Rala, Ralgps1, Rap1gap, Rap2a, Rapgef3, Rapgef6, Rapgefl1, Rarres1, Rasgef1a, Rasgrp3, Rassf4, Rbm17, Rbm28, Rbm3, Rbmx, Rbmxl1, Rcn1, Rcor3, Rdh16, Reck, Reep5, Reep6,
Rell2, Rem2, Rexo5, Rfx2, Rgs11, Rgs12, Rgs9, Rhobtb3, Rhoc, Rhof, Rimklb, Rims3, Ring1, Rmdn1, Rnase10, Rnase4, Rnf144a, Rnf157, Rnf24, Rnft2, Rnh1, Robo3, Rpe, Rpl37rt, Rpl39l,
Rps21, Rps6ka3, Rps6ka4, Rps6ka5, Rrbp1, Rrp12, Rrp15, Rrp9, Rtl6, Rtn2, Rtn4r, Rwdd2a, Sall2, Samd1, Samd14, Sap18, Sapcd2, Sarm1, Sav1, Scamp5, Scarb1, Scarf2, Scimp, Scmh1, Sec23b,
Sec62, Sel1l3, Selenom, Sema4d, Sema4f, Septin3, Septin4, Septin6, Serpine2, Serpini1, Setd2, Setdb2, Sfmbt2, Sfxn4, Sgce, Sgpl1, Sh3bgrl2, Shisa2, Sidt2, Siglecl2, Sirpa, Sirt4, Slc16a11, Slc22a17, Slc25a23,
Slc25a29, Slc25a37, Slc26a6, Slc27a3, Slc29a1, Slc29a2, Slc2a3, Slc2a8, Slc2a9, Slc30a7, Slc35b1, Slc38a7, Slc41a3, Slc43a1, Slc44a1, Slc46a1, Slc5a6, Slco4c1, Smad3, Smagp, Smarcb1, Smarcd3, Smpdl3b, Snrpc, Snrpf,
Snx8, Sox12, Sox4, Sox8, Sp100, Sp140, Spag4, Spag7, Sparc, Spats2, Spats2l, Spcs3, Spef2, Speg, Spink2, Spon1, Spry1, Spryd4, Srebf1, Srm, Srpk2, Srr, Ss18l1, Ssbp3, Ssx2ip,
St8sia1, Stab1, Stag3, Stard10, Stat4, Sting1, Stk32c, Stpg1, Strada, Stx1a, Sucnr1, Sulf2, Susd1, Susd3, Susd4, Sv2a, Swt1, Syngr1, Syngr3, Syt11, Sytl2, Sytl3, Taf8, Tafa1, Tango2,
Tbl1x, Tbl1xr1, Tcea2, Tcea3, Tceal3, Tceal5, Tcfl5, Tead2, Tent5c, Them6, Thoc6, Tigar, Timm21, Tiparp, Tjp3, Tlcd3b, Tm7sf2, Tmco4, Tmem106c, Tmem121, Tmem145, Tmem14a, Tmem169, Tmem200a, Tmem268,
Tmem44, Tmem45b, Tmem59l, Tmem71, Tmem74b, Tmem9, Tmie, Tmod1, Tmub1, Tnfaip2, Tnfsf13, Tnfsf4, Tnfsf9, Tnnt1, Tor3a, Tor4a, Tpcn2, Tpst1, Trex2, Trib3, Trim46, Trim69, Trim7, Trip10, Trmt1,
Trnp1, Trpc1, Trpv2, Tspan4, Tspan7, Tspan9, Ttc39c, Ttf2, Ttll1, Tuba1a, Tuba1b, Tubb3, Tubb4a, Tubb4b, Tubg2, Tuft1, Tulp4, Tut4, Txlnb, Txndc17, Ubac2, Ubqlnl, Ufc1, Ufm1, Upk1a,
Ust, Vcl, Vps29, Vxn, Wdcp, Wdr12, Wdr54, Wdr90, Wfs1, Wnt1, Wnt10b, Xpc, Xpnpep2, Yaf2, Yif1b, Yjefn3, Ypel1, Ypel2, Ypel3, Ypel4, Zbtb16, Zbtb20, Zbtb21, Zbtb3, Zdhhc24,
Zdhhc9, Zfp2, Zfp82, Zfp90, Zhx3, Zscan2

Gene list: Genes Changed In HDACi 4B Vs Vehicle Treated Friedreich Ataxia Carrier Blood Cells GSE30933
Study: GSE30933
